Gene set: Demeclocycline_A-427
Species: Homo sapiens
Database: Harmonizome dataset Tahoe Therapeutics Tahoe 100M Perturbation Atlas
Description: Demeclocycline perturbation in A-427 cell line (Tahoe Therapeutics)
Set type: drug perturbation
Association: gene-drug perturbation associations by differential expression of gene following drug perturbation
Measurement: gene expression by RNA-seq

Increased expression (100):
HSP90AA1, HSP90AB1, SCD, AREG, HNRNPA2B1, NAP1L1, BIRC3, RTN4, ZSWIM6, HNRNPU, SMC4, CSNK1A1, ADIPOR2, HSP90B1, HNRNPH1, TMEM41B, TPM3, TPT1, HIVEP2, YBX3, ERBIN, DDX5, EIF4G1, UAP1, SEMA3C,
GOLGB1, TRA2B, SFPQ, RRM2, PABPC1, YAP1, WWOX, IPO7, APLP2, OSBPL8, KTN1, JMJD1C, ANKRD17, DST, TTC3, HSPD1, KPNA4, SON, ITGB1, USP9X, NIPBL, DNAJA1, EIF4G2, XPO1, ZNF638,
ANXA1, BRD2, LUC7L3, EZH2, RAB7A, RBM39, DHX36, SMCHD1, SPAG9, CANX, HERC4, PDE4D, CRIM1, RAPGEF6, ERO1A, PSMD14, VMP1, PRDX1, POLA1, DSCAM, CCDC88A, HSPH1, CCNL1, PCBP2, PCM1,
AKAP9, CALM2, TMBIM6, MSH6, SYNE2, P4HA1, FXR1, IGF2BP3, CCT6A, ARID1B, PRRC2C, KDM6A, DIAPH1, PSME4, BCL6, GSK3B, TPR, INTS6, RPS8, AFF4, SLC7A11, USP34, CTNNA1, FTL, EIF5

Decreased expression (100):
- EHBP1 (EH domain binding protein 1)
- TMSB10 (thymosin beta 10)
- ZNF804A (zinc finger protein 804A)
- ROBO2 (roundabout guidance receptor 2)
- NHSL1 (NHS like 1)
- RPS27A (ribosomal protein S27a)
- ATP5F1B (ATP synthase F1 subunit beta)
- VIM (vimentin)
- SLC2A3 (solute carrier family 2 member 3)
- NR5A2 (nuclear receptor subfamily 5 group A member 2)
- LRRTM4 (leucine rich repeat transmembrane neuronal 4)
- UBC (ubiquitin C)
- SYT1 (synaptotagmin 1)
- GNB1 (G protein subunit beta 1)
- ACTG1 (actin gamma 1)
- DLC1 (DLC1 Rho GTPase activating protein)
- BCHE (butyrylcholinesterase)
- PTMA (prothymosin alpha)
- ITGBL1 (integrin subunit beta like 1)
- RASAL2 (RAS protein activator like 2)
- AHNAK (AHNAK nucleoprotein)
- GAPDH (glyceraldehyde-3-phosphate dehydrogenase)
- CLDN1 (claudin 1)
- CXADR (CXADR cell adhesion molecule)
- STARD4 (StAR related lipid transfer domain containing 4)
- LOC112694756 (uncharaterized LOC112694756)
- EGLN1 (egl-9 family hypoxia inducible factor 1)
- HSPA5 (heat shock protein family A (Hsp70) member 5)
- ZBTB20 (zinc finger and BTB domain containing 20)
- ALDH1A1 (aldehyde dehydrogenase 1 family member A1)
- SRGAP1 (SLIT-ROBO Rho GTPase activating protein 1)
- ARL6IP1 (ARL6 interacting reticulophagy regulator 1)
- EEF2 (eukaryotic translation elongation factor 2)
- CUX1 (cut like homeobox 1)
- IFIH1 (interferon induced with helicase C domain 1)
- MGAT4C (MGAT4 family member C)
- NDUFV2 (NADH:ubiquinone oxidoreductase core subunit V2)
- RPS24 (ribosomal protein S24)
- S100A6 (S100 calcium binding protein A6)
- CDK17 (cyclin dependent kinase 17)
- KSR2 (kinase suppressor of ras 2)
- MYL12A (myosin light chain 12A)
- MKI67 (marker of proliferation Ki-67)
- UBE2E2 (ubiquitin conjugating enzyme E2 E2)
- TM4SF1 (transmembrane 4 L six family member 1)
- TNFRSF10B (TNF receptor superfamily member 10b)
- GNAS (GNAS complex locus)
- RAD21 (RAD21 cohesin complex component)
- EGR1 (early growth response 1)
- KDM3A (lysine demethylase 3A)
- RPS16 (ribosomal protein S16)
- PITPNC1 (phosphatidylinositol transfer protein cytoplasmic 1)
- CMSS1 (cms1 ribosomal small subunit homolog)
- PTPRZ1 (protein tyrosine phosphatase receptor type Z1)
- KCNQ5 (potassium voltage-gated channel subfamily Q member 5)
- ZFR (zinc finger RNA binding protein)
- PRR11 (proline rich 11)
- GASK1B (golgi associated kinase 1B)
- FAM110C (family with sequence similarity 110 member C)
- CAP1 (cyclase associated actin cytoskeleton regulatory protein 1)
- ICAM1 (intercellular adhesion molecule 1)
- WDR45B (WD repeat domain 45B)
- RNF13 (ring finger protein 13)
- R3HDM2 (R3H domain containing 2)
- TUBB (tubulin beta class I)
- GRB2 (growth factor receptor bound protein 2)
- KHSRP (KH-type splicing regulatory protein)
- EPHA5 (EPH receptor A5)
- SEMA3A (semaphorin 3A)
- PCDH9 (protocadherin 9)
- ZNF721 (zinc finger protein 721)
- RPL19 (ribosomal protein L19)
- BLTP2 (bridge-like lipid transfer protein family member 2)
- NAV3 (neuron navigator 3)
- CDC42SE2 (CDC42 small effector 2)
- FSTL5 (follistatin like 5)
- RSL1D1 (ribosomal L1 domain containing 1)
- LMO7 (LIM domain 7)
- CMIP (c-Maf inducing protein)
- SMURF2 (SMAD specific E3 ubiquitin protein ligase 2)
- HSPB1 (heat shock protein family B (small) member 1)
- SLC25A36 (solute carrier family 25 member 36)
- RPL6 (ribosomal protein L6)
- H1-0 (H1.0 linker histone)
- RERE (arginine-glutamic acid dipeptide repeats)
- ZDHHC2 (zDHHC palmitoyltransferase 2)
- MYL12B (myosin light chain 12B)
- RAB10 (RAB10, member RAS oncogene family)
- PDIA4 (protein disulfide isomerase family A member 4)
- SLC35D4 (solute carrier family 35 member D4)
- CALM3 (calmodulin 3)
- CCN2 (cellular communication network factor 2)
- VTI1A (vesicle transport through interaction with t-SNAREs 1A)
- PARD6B (par-6 family cell polarity regulator beta)
- UBE2D2 (ubiquitin conjugating enzyme E2 D2)
- ADGRG6 (adhesion G protein-coupled receptor G6)
- RYK (receptor like tyrosine kinase)
- CCT8 (chaperonin containing TCP1 subunit 8)
- UBE2K (ubiquitin conjugating enzyme E2 K)
- KLHL24 (kelch like family member 24)
